Gene set: CPC019 PC3 24H-BRD-K98426715-10.0
Species: Homo sapiens
Database: Enrichr library LINCS L1000 Chem Pert
Set type: genes differentially expressed after treatment with a drug or compound
Resource: https://clue.io/

Up-regulated or higher (18):
ABCA5, ACTL8, ARHGAP25, ATP6V0C, BEST2, CDK10, CEP57, DNAI2, ECEL1, EIF5A, EPB41L1, FZD1, GNAS, GNL3L, RC3H2, TMCO1, TSPOAP1, VIPAS39

Down-regulated or lower (21):
ACLY, AKAP13, ATP1B1, B9D2, BCAT2, BRD3OS, CD300A, CUL9, DPT, DPY19L2P2, DPYD, ETS1, FBXO9, GJB3, HUNK, KCNA3, LIN7A, MARS1, MIIP, PTPRC, USP1
